Organism: Mus musculus
Source: Enrichr library RNAseq Automatic GEO Signatures Mouse
Set type: genes differentially expressed between conditions of a GEO RNA-seq study

Up-regulated or higher (250):
Cyb5r3, Rpa1, Cdc6, Slc39a8, Ermap, Irak2, Mbd2, Znfx1, Cit, Abcg4, Cep70, Ubac1, Slc22a23, Nxpe4, Ybx3, Gata1, Septin8, Fam234b, Hba-x, Xk, Tfrc, Ccna2, Mier3, Il1a, E2f4,
Chd7, Tnk2, Slc4a1, Smim1, Pacsin2, Mcm4, Tasor, Rmdn3, Gclc, Picalm, Slc40a1, Gm13542, Brca1, Ank1, Nipa1, Isca1, Or6k2, Ccne2, Uros, Gm6061, Kntc1, Taf12, Fam169a, Gps2, Stom,
Gab1, Atp5if1, Mki67, Clgn, Ggnbp2, Slc16a6, Gm9761, Orc1, Ssx2ip, Nudt19, Spire1, Gclm, Pitrm1, Bcl2l13, Slc11a2, Mthfd2, Slc30a10, Hba-a1, Hbb-bt, Usp45, Tmem41b, Metap2, Phf10, Apeh, Pclaf,
Adam33, Donson, Spata9, Atad5, Pla2g4c, Fgd6, Daam1, Eif1, Ncapg2, Ptdss2, Ppox, Slc37a3, Orc5, Tsnaxip1, Dck, Gm8116, Nexn, Pik3cb, Atp2b4, Prdx3, Pcyt1b, Crip2, Mak, Arrb1, Rab35,
Lrrc20, Glrx5, Or10z1, Sptb, Abcb10, Rrm2, Usp46, Tmem131, Gpr83, Cacna1g, Plagl2, Mns1, Hbb-bs, Asns, Pdia2, Drc10, Prkag1, Kel, Gmpr, Usp7, Abcb6, Cd24a, Gpsm2, Mrap, Lig1,
Ccdc24, Abcb4, Epn1, Ccne1, Eri2, Acp1, Mtf1, Zbtb46, Lmna, Tlk1, Stk32a, Nudt9, Aars1, Fignl1, Mtfr1, Slc25a37, Myh7b, Tfr2, Popdc2, Urod, Clspn, Rgcc, Fancm, Orc6, Aplp2,
Tspan33, Aknad1, Gm15760, Add2, Rhag, Spta1, Caprin2, Mllt3, Actn3, Nxpe2, Slc25a21, Wdhd1, Gm15815, Slc41a3, D030056L22Rik, Hbb-bh1, Fancd2, Kmt5c, Cecr2, Ero1a, Fen1, Endod1, Pcna, B4galnt3, St3gal2,
Stx2, Hs6st1, Ammecr1, Evi5, Usp25, Ago2, Ell2, Zdhhc19, Slbp, Cdc42bpa, Ca2, Cpox, Nckap1, BC021614, Blvrb, Hmbs, Clic4, Ampd3, Pgap6, Slc43a3, Ankrd13c, Irs2, Tnfaip2, Dek, Serp2,
Tmem14c, Phyhip, Ap2a1, Atp6v0a1, Reep6, Slc29a1, BC021767, Cast, Alad, RP23-41B18.5, Rrm1, Ubxn2b, Pklr, Med7, Prdx2, Gypa, Hba-a2, Tlcd4, Fech, Camsap2, Pabpc4, Hemgn, Vangl1, Polq, Pkhd1l1,
Pold3, Tnrc6b, Cep290, Cep76, Btaf1, Gfi1b, Pate14, Rfesd, Ftl1, Bcl2l15, Comt, Arhgef12, Esyt3, Klf1, Lpcat1, Amfr, Hebp1, Wipi1, Fth1, Zfp39, F930017D23Rik, Ddias, Epor, Paqr9, Serinc5

Down-regulated or lower (250):
1700025G04Rik, Abcg3, Ablim1, Adam3, Adgrg3, Adgrl4, Adss1, Alox5ap, Angpt1, Angptl2, Anpep, Arhgap25, Arhgap27, Arhgap32, Atp10a, Atp8a2, Atp8b4, B4galt4, BC035044, Bcl9l, Bend5, Bex6, Brinp1, Cacnb2, Card11,
Ccl3, Ccl4, Ccl9, Ccm2l, Ccr1, Cd180, Cd244a, Cd28, Cd34, Cd48, Cd79b, Cd93, Cd96, Cdk18, Cebpa, Celf2, Chad, Ckap4, Clec5a, Clec7a, Cmtm3, Cnn2, Coro1a, Coro2a, Cpa3,
Csf1r, Ctla2b, Ctsg, Cxcr4, Cyria, Cytip, Cyth4, Dennd1c, Dock10, Egln3, Eif4e3, Emb, Emid1, Emilin1, Hlf, Erg, Eva1b, Exoc3l2, Exosc6, Eya2, F13a1, F2rl3, Fcer1g, Fcgr3, Fgd5,
Fli1, Flt3, Fmnl1, Fscn1, Fut7, Fxyd5, Galnt3, Gbx2, Gcnt2, Gimap1, Gimap5, Gimap6, Gli3, Glipr1, Gm10384, Gmfg, Gpr141, Gpr171, Gpr65, Grap, Gria3, Gsn, Gucy1a1, Gucy1b1, Gvin-ps6,
Gvin3, Haao, Hck, Hhex, Hmga2, Hoxa10, Hoxa3, Hoxa9, Hpgd, Ifitm1, Ighm, Igsf10, Ikzf2, Il10ra, Il12a, Il15, Il16, Il21r, Ipcef1, Irf4, Irf8, Itgal, Itih5, Jdp2, Kcna3,
Kctd12, Klhl6, Lcp2, Lpcat2, Lrrc25, Lrrk2, Lsp1, Lst1, Lyz2, Macroh2a1, Mansc1, Map3k8, Med12l, Meis1, Hgf, Mmrn1, Mn1, Mndal, Mpeg1, Mpl, Mpo, Mtus1, Mycn, Myct1, Myo1f,
Myo1g, Nav1, Ncf1, Ncoa3, Nfam1, Nkx2-3, Nlrp1a, Notch1, Nrros, Obsl1, P2rx1, P2ry12, P2ry13, Pacsin1, Pard3b, Parp8, Pbx1, Pdgfb, Pdgfrb, Pik3ap1, Pik3ip1, Pik3r6, Plac8, Plcb2, Pld4,
Plek, Plekha2, Ppp1r18, Prkch, Prtn3, Psmb8, Pstpip1, Ptger2, Ptgir, Ptgs1, Ptk7, Ptprc, Ptpre, Ptprm, Rab31, Rab44, Ramp1, Rarg, Rassf2, Rassf5, Rcsd1, Rgs1, Rgs14, Rgs3, Rin3,
Ripor2, Rorc, Rtp4, Runx2, Satb1, Sdc3, Sla, Serpina3g, Serpinb1a, Sh2d3c, Sirpa, Slc22a17, Slc22a3, Slc24a3, Slc35d3, Slc8a1, Slco3a1, Slco4a1, Slfn2, Snn, Sox4, Sptan1, Stat4, Sting1, Sytl2,
Tacstd2, Tagap, Tbkbp1, Tek, Tespa1, Tfec, Tifab, Tlr7, Tmem156, Tmem176a, Tmem176b, Tmsb4x, Tnfsf14, Traf3ip3, Trim30a, Trim30d, Tshz3, Tspan2, Tuba8, Tyrobp, Vav3, Vipr1, Wdfy4, Zfp462, Zfp467

Gene list: Quantification Vivo Erythropoiesis Nascent GSE159229 1
Study: GSE159229
